# GATAD2B

Organism: Homo sapiens
Source: Harmonizome dataset CM4AI KOLF21J CRISPRi Gene Perturbation Atlas
Set type: gene perturbation
Association: gene-gene perturbation associations by differential expression of gene A following perturbation of gene B
Measurement: gene expression by RNA-seq

GATA zinc finger domain containing 2B.  (NCBI Entrez Gene Database, 57459)

Increased expression (256):
NXPH4, GADL1, C3orf22, HCST, NLRP10, ARPP21, TTLL8, TTLL2, LRRIQ4, LGR6, RASSF6, TNFAIP3, TRIM74, MFAP4, OR2A42, CELA3B, SOX10, PGBDF, RIMBP2, DDN, KCNJ8, APOA2, ADH1B, TNFSF10, MYL3,
TPPP, HIC1, LPO, MYOZ2, CEACAM21, TCN1, IFITM10, ANXA8, GREM2, XCR1, FCAR, GALNT15, KIF12, NLRP1, PSTPIP1, CLCF1, NR2F1, SPDEF, ANXA2R, PSD2, R3HDML, MRGPRX2, DBH, VPREB3, GPD1,
TRPM1, SPDYE8, ALX1, PNLIPRP1, ACER1, TCERG1L, DUSP8, FOXN4, TMPRSS6, SRPK3, MAGIX, CLEC6A, GBP6, OTOF, VSIR, ZNF593OS, H3C13, TMEM238L, FYB2, LHFPL7, CPHXL, TEX46, CATSPERZ, CCN5, GGTA1,
CCDC42, LTB, DLK2, OR2A7, TAS2R39, SLC22A11, NTRK2, FOXQ1, PDE6A, CSRP3, ST13, SLC6A1, CARD18, LIPJ, IL12RB1, RAB44, SOAT2, WNT9B, GPR132, C6, S100G, NHLRC1, CATSPER3, GOLGA6L4, AXDND1,
CAPN14, TMEM176B, RHAG, LYL1, GPR12, KCNS2, AQP9, C2CD4B, WFDC6, DGCR6, TMEM204, SLC52A1, RAD51AP2, ANKRD55, PENK, GPR62, IP6K3, OR56A4, VAV1, B4GALNT1, HTR1B, CSTA, NPFFR1, CD53, CFAP47,
SLC22A24, ALOXE3, PCDH12, SERPINA5, SERPINA3, VWA3B, ISL2, C2CD4A, EPHA10, SLC6A13, ARG1, CPA3, CTXN2, SLCO2B1, CGB2, DRD5, DRD4, CTSS, ABCG8, C11orf42, ESPNL, RIIAD1, SERPINB8, NUTM2B, MAEL,
IL12A, CFI, RUFY4, TEX26, HLA-DMB, MAPK11, DNAJC22, MZB1, RORC, HSF5, CD28, PRSS50, GCM2, SOWAHD, LRRC24, PATE1, KCNK7, SLC25A34, DEFB135, ROM1, ZNF365, TIGIT, SERPIND1, CNGB1, PSORS1C2,
MSS51, SLC2A1, MMP26, SLC9B1, VIRMA, WNT5B, MSANTD4, TMEM186, GUCY1A1, RTF1, GCHFR, LOC122539214, CATSPER4, OAS3, RIBC2, ECEL1, CCDC152, AMH, LOXL1, TRABD2B, TSC1, CAMSAP1, SEC61B, IRAK1BP1, FNDC4,
PHF19, PRPH2, HDHD5, PRPF40A, GPR108, AMMECR1L, LPIN1, PLEKHG6, REXO4, SMURF2, ZKSCAN8, CD101, CEL, PRDM6, ZDBF2, TRIM22, HMGN2, ADAM10, ADH6, PLAT, PIK3IP1, MYL5, KIF13A, SMG7, EIF3K,
CIAO1, ATAD3C, RAB4A, MROH7, ZNF326, SYNGR2, DENND4A, ANP32E, FBXO41, PWP1, CHMP3, SELENOH, PIK3AP1, DPH6, SPDL1, C1orf94, TRIM35, MYADM, SPTBN2, CIAO2B, CCDC85C, OOEP, ANGPTL1, IDS, CACNG7,
C9orf78, TIMM9, VEZT, GLUD1, TSN, LOC124902694

Decreased expression (99):
NR1D1, GATAD2B, P2RY12, EFEMP2, CFAP54, TMEM143, PABPC4L, TFF3, PCDHB12, ZNF879, NWD1, TMOD4, NSG2, CFAP299, GRAPL, CC2D2B, CNGA4, SLC16A8, LBHD1, KLHL34, ABCC2, SLC5A2, TOR4A, MYH15, CYP2A13,
TMEM171, LRRTM2, ASTL, ADAM12, PLCD4, CDK20, GLRB, TCAP, ZNF792, ZNF17, SUV39H1, PDCD5, PIP4K2C, PREP, C1orf54, STARD8, MRPL57, OSBPL10, U2SURP, KIF3C, ILF2, MFN2, ARHGAP27, CEP126, ZNF415,
HYKK, H2BC8, VSTM5, MPHOSPH9, C4orf33, TBCEL, CD44, PABPC1L, UBE2D3, RPGR, RIOK1, OCEL1, LSM4, MRI1, RTKN2, CRABP1, B3GLCT, DISP2, DXO, SF3B4, KISS1R, SPMIP4, TXLNA, ISCA1, SIGLEC10,
KCNH1, ZNF835, GPRASP1, TRIM28, MCAM, CHSY1, CACNA1E, CEP131, PCNX1, LMBR1L, XPNPEP1, XBP1, SH3GLB1, SIGIRR, POLR3G, IFT56, NT5C, ZMYM3, ANAPC1, PKD2L2, GNG5, ZBTB32, URI1, PDZD8
